RNPEP
Homo sapiens, Harmonizome dataset LINCS L1000 CMAP CRISPR Knockout Consensus Signatures

arginyl aminopeptidase (aminopeptidase B).  (NCBI Entrez Gene Database, 6051)

Link: https://ncbi.nlm.nih.gov/gene/6051
Set type: gene perturbation
Association: gene-gene associations by differential expression of gene A following perturbation of gene B
Measurement: gene expression by L1000 assay

Increased expression (250):
S100A8, LCN2, S100A9, CSTA, DEFB1, CXCL8, CALB1, S100P, BHLHE41, S100A12, MPO, DHDDS, PPBP, SLC39A8, SORL1, INHBA, CEMIP, SERPINB2, HERPUD1, THBS2, PTHLH, RPS4Y1, FCN1, TACSTD2, MMP7,
UCHL1, PITX3, HTRA1, PNMA8A, ACTA2, S100A7, SRPX2, TARBP1, OLFM4, ANXA1, TARP, FAM171A1, DDR2, HBD, LTBP2, AQP9, KCNJ15, CEP15, SH3YL1, LY75, CSRP2, VCAN, SLC4A1, BASP1, MMP1,
LXN, CXCL1, CYTIP, IFI27, LEFTY1, EMX2, AKAP12, ERAP2, GLIPR1, ALDH5A1, YPEL5, NEDD9, RNASE2, CRYAB, CXCL5, RNASET2, SRGN, DAXX, WFDC2, RARRES1, ELANE, PRPF4, PKIA, FAR2, TENT5C,
GARS1, SNCA, FAIM, EDN3, ZIC1, DDIT4, DNAJC10, MYO5A, IGLL1, ACAT2, MAL, ZC2HC1A, NME4, RCAN1, DNAJB9, PDCD4, ATP5MC2, AGTPBP1, C1orf54, THEMIS2, VLDLR, EIF1AY, DDX11, TP53I3, DOK5,
ALCAM, IARS1, CA12, MUC4, SORBS3, PAPPA, MME, KDM3A, POPDC3, CLDN8, SLC4A4, FABP7, NEBL, ADD3, CEACAM8, MNAT1, CEP57, BMP7, FEZ1, PENK, BST1, SLC12A1, IQCK, TNFAIP3, GCA,
SIRT5, NRIP3, BLTP2, FKBP11, SLC1A1, IDI1, WIPI1, DEFA4, BICD1, R3HDM2, PLIN3, BPGM, KRCC1, CIAO3, ICAM2, NCF2, CTSG, NRCAM, BPI, LILRA2, ODAM, TUBB6, MSLN, PAPSS2, IMPDH2,
VEGFA, PRTN3, DNTT, LACTB2, TUBA1A, BPHL, FERMT1, PADI2, SHCBP1, BCL2A1, FOS, HSPA2, TFCP2L1, DDIT3, TSPAN3, ZNF318, RASGRP1, DDX3Y, TFPI2, RIPK2, CDH1, CYP1B1, RFNG, STC1, EYA2,
RHOBTB1, CDK14, MPDZ, COX4I1, SNHG32, SLC2A10, AZU1, FOSL2, DYNC2LI1, KDM5D, GAP43, MMP8, NPHS2, NANS, KCTD12, THBS1, FOXC1, BBOF1, SAP30, PDZD8, FAM50B, KIT, CHEK1, DNAJC6, ARL3,
GPRC5A, NVL, PLK1, SMAGP, STOM, AHSP, MYB, CLNS1A, DIP2C, ADAMTS1, NOLC1, XYLT1, UBFD1, MS4A3, CYBA, CX3CR1, TCTN3, MLF1, RAB40B, ALAS2, PPIB, SLC5A6, UQCRB, PLAUR, MYOF,
GABRP, LAMC2, NT5C2, RPA2, ARMCX2, ATP1A2, SLCO4C1, RMND1, RHOQ, STON1, TRIM29, RPS26, TASP1, THAP10, PABPC4, GALNT11, CACNA2D3, LMCD1, LCMT1, RSL24D1, SDC1, CNOT4, DHRS2, SLC15A2, IPO13

Decreased expression (249):
DNAJA3, CXCL10, SPRED2, CXCL9, PMP22, SERPINA1, GCH1, REEP1, LUM, GBP1, GPC3, ID1, APOA1, IDO1, TGFBI, CXCL11, C1QA, APOB, LEF1, EPHX1, LY6E, CPB1, CTSH, CCL19, ACADVL,
GSTA1, SLCO4A1, AGT, OLFM1, TIMP3, CD320, GNA11, CCL8, SLC16A1, C3, FABP4, CPE, GBP2, SLC39A14, APOA2, SERPING1, EPHX2, TYMP, APOC3, FGG, AZGP1, CXCR4, NIT1, PGGHG, TENT4A,
C1QB, ANKRD10, COL15A1, SNAI2, EML3, GATA2, TMEM158, CXCL13, BST2, SST, PANK3, MMP2, GPX3, TMSB15A, CALD1, PHACTR2, CCN3, CD40, DUSP5, MEST, TNS3, FN1, GNAO1, SKIC2, CST3,
TTR, CLU, ITGA6, SDC3, C1R, TBX3, MAN2A1, CHKB, TGFB1, FOXF1, KCNK3, SPRY1, VAMP1, SCGB1D2, RBPMS, FGL2, NR2F1, ALB, HSD17B2, HNMT, OSBPL10, HPGD, SFRP1, RTN2, IGFBP5,
TM7SF2, PLA2G2A, CADM1, ADIPOR2, ABCD3, OGN, AKR1C1, AMIGO2, AFP, CD164, RPS6KA5, CCNL2, PLPP1, RSAD2, AIM2, SERPINE2, DLK1, TIMM17B, ITM2A, AQP3, TMEM259, DENND5A, MAGEA3, A2M, INHBB,
LGALS8, C1S, GAS1, NKX3-1, DAAM2, TNFSF10, AHSG, P2RY14, ABCB6, AADAC, PSCA, TRIB1, IGHMBP2, ACTN4, HLA-C, ZEB1, APOH, NEAT1, SCARB1, LHFPL2, ASPN, GALE, COL6A2, SGSM2, SLC24A3,
ALDH3A2, SLC27A2, FSTL1, CFB, KPNB1, EEF1A2, REC8, SLC43A3, ANXA5, NFATC3, TRIB2, STIP1, CERK, TAX1BP3, COL4A5, SLCO2B1, MYH11, SLIT2, ASPH, RIN2, CDKN1C, TPSAB1, BMP4, NLRP2, TCF4,
PGC, MRPS30, PDGFD, SLC20A1, MARCHF6, CERS4, CHRDL1, SPARCL1, OMD, AKT1, PEG10, SLC2A6, ABHD3, TXLNA, ITPKB, ZBTB35, AKR1C2, CHKA, NOTCH2, GABRE, CP, CCL21, RAMP3, GTF2B, TAGLN,
APOA4, SCGB2A2, CD9, CBX1, STK26, ZNF589, COG2, AGPAT2, ZFP36L1, MEIS2, KCNN2, DES, XIC, ABCC4, RXRA, PLVAP, SPEN, RET, WEE1, MPRIP, SPP1, CNN3, CDC34, WSB2, RALGDS,
SLC29A1, CSRP3, HMGCS2, TMEM70, TRAFD1, ZC3H11A, RAB20, COL4A2, PTP4A3, PAFAH1B1, TBC1D8, SCGN, TGFBR3, DCHS1, RHOBTB3, CEACAM1, SERPINF1, AHCYL1, CHIC2, NPY1R, CRABP2, SIGLEC1, PDE2A, ZWINT
